MBD3
Homo sapiens, Harmonizome dataset LINCS L1000 CMAP CRISPR Knockout Consensus Signatures

methyl-CpG binding domain protein 3. DNA methylation is the major modification of eukaryotic genomes and plays an essential role in mammalian development. This gene belongs to a family of nuclear proteins which are characterized by the presence of a methyl-CpG binding domain (MBD). The encoded protein is a subunit of the NuRD, a multisubunit complex containing nucleosome remodeling and histone deacetylase activities. Unlike the other family members, the encoded protein is not capable of binding to methylated DNA. The protein mediates the association of metastasis-associated protein 2 with the core histone deacetylase complex. Alternative splicing results in multiple transcript variants of this gene. [provided by RefSeq, Jul 2013] (NCBI Entrez Gene Database, 53615)

Link: https://ncbi.nlm.nih.gov/gene/53615
Set type: gene perturbation
Association: gene-gene associations by differential expression of gene A following perturbation of gene B
Measurement: gene expression by L1000 assay

Increased expression (250):
HSPA1A, EEF1A2, GAPDH, RTN2, MGLL, TNNC1, RHOBTB3, ECM1, TTN, CNTN1, L1CAM, S100P, ID2, PXDN, RBMS1, KLK11, MAP7, RFTN1, ANXA3, HLA-B, MYBPC1, FHL1, PSCA, DES, SERPINB2,
HEY1, ID3, FOXF2, MYL2, KLHL41, CKM, IKBKE, NEAT1, ASCL1, S100A11, LCP1, GNAS, TPM3, CXCL2, MYL1, HSPB1, TNNI1, SGK1, SLN, KLF6, ACTA1, MB, S100A7, DYNLL1, MVP,
TNNI2, TUBB2A, HSPB8, BEX4, ANGPT1, FOXF1, DNAJA3, SPRED2, SPINK2, ABLIM1, PAM, HLA-F, HSP90AA1, GALNT6, COG7, RAB11FIP1, HACD1, DLST, MAL, TPPP3, IL32, TRH, GPM6B, CSRP3, MN1,
IL13RA2, LGALS13, TNNC2, SERPINB8, LPIN1, PITX1, MYOZ2, CXCL8, SLC16A6, UQCRH, ISG15, ZEB1, REEP1, AP1S1, ATP1A2, CRABP2, VCL, MEIS2, PFKFB3, IL6ST, NR2F2, LUM, PERP, PDE3B, SPRY1,
POLDIP2, B2M, MYOF, LGALS3BP, MSLN, MEIS1, ADCY9, GSN, TRIM16, PGGHG, FRY, PDAP1, CUX1, CGA, F3, SPRR2B, RET, NPM1, KLK10, ID1, PROM1, FABP7, TNIP1, NRCAM, RTN4,
TAGLN2, P4HA2, STAT3, ACTN2, AGT, BPIFA1, MYH2, FN1, TGFBR2, MSMB, TUBB2B, SYT17, ENO3, YTHDF1, CRISP3, CD55, MYOT, PTCH1, THBS4, SPRY2, RETREG1, PMP2, PALLD, SMPX, CTSE,
CA3, PI3, ZNF185, ADGRE1, MYOZ1, PIEZO2, CA2, RAB1A, AHNAK, SCUBE2, DNAJB2, RUFY2, ZDHHC11, TNFSF10, AK1, ATP6V1G1, TPM2, AMDHD2, TXNIP, HSPA5, DENND1B, HOXB6, COL2A1, WFDC1, HLA-C,
HERPUD1, NOAZFP, TYRP1, KRT5, BAX, SLC27A3, ELL2, MARCKS, GPRC5A, CRCT1, TIMM22, LDB3, VAMP8, SCGB1A1, TLE4, SPRR3, ISL1, DICER1, NOLC1, ATP2A2, LGALS1, DACH1, MCL1, CSRP2, WASHC4,
PKD1P1, CREB3L1, KRT13, EYA1, CAPN3, ACTA2, ANXA2, TP53BP2, HLA-A, TMEM243, ZNF106, ADAMTSL3, EFHD1, RRAGD, DCHS1, TMPRSS11E, CLTB, BMP4, ANXA2P2, NIBAN1, H3-3B, PLEKHA5, S100A10, HEBP2, TIGAR,
CLDN18, SRPX, MYL11, CD34, HMOX1, TRIM14, HLA-E, MAB21L1, SOX11, RAD23B, DDX17, JMJD6, ATP2A1, TENT5A, WSB1, IGSF3, OSR2, PTPRE, KLK13, TMCC1, DUOX1, SLPI, OCA2, APOBEC2, KPNB1

Decreased expression (247):
BAMBI, CXCL9, IDO1, JCHAIN, CD40, CXCL13, SERPINI1, CXCL11, RARRES1, NTS, DCXR, ADIRF, SCGB2A2, FCGR2B, CXCL10, CCL19, RTN3, ADAMDEC1, VCAM1, PIR, ANPEP, CHI3L1, COL14A1, THY1, CYP4F3,
CCNF, HLA-DOB, PTGS2, C1orf115, APMAP, GPNMB, CCL4, AKR1C3, SLAMF7, GZMK, TPSAB1, BANK1, UCHL1, SPINT2, TNFAIP6, GZMA, RAPSN, CEP15, RNASE1, STEAP1, CYP1B1, ACAT1, HSD11B1, PRKACB, CLIC2,
ALOX5, SCGB1D2, LSM2, DPM3, CST7, XCL1, RTN1, TNFAIP8, MMP9, RAI14, TECR, NAP1L3, ZNF226, GLUD1, NETO2, EVI2A, CADPS2, CPA3, NIT2, CCL5, SCPEP1, CTSK, CLEC10A, ST6GAL1, SNX10,
MARCHF8, CD320, GSAP, P4HTM, LYN, FXYD2, TM7SF2, TMX4, CPB1, FCER1A, CD200, THAP12, GCLC, RNASE6, CCNB2, PBLD, ARG2, ZNF124, LSM5, AKAP7, NPC2, TST, CD8A, MS4A1, GARS1,
FASN, COL5A2, MPC2, ABCC4, TSPAN4, LTBP2, SFRP4, FAM117A, GGCT, FCGR2A, ARL4A, SERPINE2, RAB13, CYBB, IGF1, DCK, DEGS1, KYAT3, MNDA, CD2, ARHGAP15, PLEK, SH3BGRL, CD48, GPX2,
RUBCNL, CDC42EP3, LDOC1, PTPN4, QPCT, MAF, PCCA, APOBEC3G, KLRB1, GCA, VPS41, MAFB, TMEM106B, SRGN, RNF128, ITGAV, CST3, MARCHF1, DNASE1L3, MMP12, CPVL, TOR3A, CXCL5, CENPX, TMT1A,
S100A9, LGR4, GLG1, CLC, HSD17B12, TENT5C, FECH, HADHA, PCK1, OGFOD3, STAT4, CHEK2, ABCB6, KMO, ACSM3, NMU, LAGE3, CDKN1B, PPP2R3C, EIF1AY, TMEM106C, GIMAP6, GCK, BCL2A1, SLC7A8,
GBP1, IGFBP6, NIPSNAP2, AHCY, CSGALNACT1, IPO13, PAK1, SCAND1, MMP7, AMACR, REX1BD, CREB3L2, DDAH1, CCPG1, CUTA, LEFTY1, PCGF2, ENPP4, FKBP11, CFH, FADS1, CFI, DLEU1, SIDT2, CSTA,
ARHGAP22, IGSF6, FZD5, ZNF331, EFHD2, KLHDC2, PCK2, BSCL2, MYCL, PSPH, ITGA4, GREM1, ENTPD6, PDGFRL, COBLL1, PDCD4, ACSL4, WT1, MRPL12, CAV1, CHRDL1, TOX3, PHGDH, H1-2, TEK,
KLRD1, SHISAL1, EMP3, TSPAN7, CYFIP2, SHLD2, CCL13, IL7R, APOM, FAM111A, CKS1B, ATP6V0E2, RNF43, MCUB, NT5E, KHK, PDLIM4, TCL1A, APOC1, HLTF, TPD52L2, SELENOP
